Organism: Homo sapiens
Source: Harmonizome dataset Tahoe Therapeutics Tahoe 100M Perturbation Atlas
Set type: drug perturbation
Association: gene-drug perturbation associations by differential expression of gene following drug perturbation
Measurement: gene expression by RNA-seq

Increased expression (100):
FTH1, SOD2, EEF2, FN1, VIM, HSP90AB1, HLA-B, MYH9, SFTPA2, ADM, RPS4X, IGFBP3, HSP90B1, HSPA5, SPARC, KCNMA1, TPT1, FTL, CANX, UGCG, PGK1, HLA-A, ERO1A, CALR, SERPINE1,
IER3, P4HA2, VEGFA, P4HA1, HLA-E, FLNA, GOLGA4, PABPC1, SQSTM1, PLIN2, HILPDA, GAPDH, YBX1, KDM3A, ANXA2, RND3, TMSB4X, P4HB, TSC22D2, BHLHE40, HELZ, COL5A1, LOC112694756, CDH13, RBPJ,
OGA, EIF1, NAP1L1, SLC2A1, MXI1, ZFP36L1, RAB7A, PPP1R15A, APLP2, LDHA, B2M, FHIP1A, DDIT4, SCD, WDR45B, UBE2O, TMSB10, RPL11, GNAS, SPTBN1, COL6A1, EIF2S3, PTMA, CADM1, RPL19,
BTG1, NDRG1, OPTN, ATP13A3, COL4A2, ANXA1, FMNL2, QKI, SFRP1, GNPDA1, AHNAK, WDFY1, FAM162A, JUN, TKT, RYBP, YWHAE, RAD23B, CSDE1, INSIG1, COL6A2, STC2, DDIT3, PFKFB4, HDLBP

Decreased expression (100):
- DCBLD2 (discoidin, CUB and LCCL domain containing 2)
- NAMPT (nicotinamide phosphoribosyltransferase)
- BICC1 (BicC family RNA binding protein 1)
- STAT1 (signal transducer and activator of transcription 1)
- FRMD4A (FERM domain containing 4A)
- VCL (vinculin)
- FNDC3B (fibronectin type III domain containing 3B)
- ITGB1 (integrin subunit beta 1)
- CD44 (CD44 molecule (IN blood group))
- SMAD3 (SMAD family member 3)
- KYNU (kynureninase)
- EXT1 (exostosin glycosyltransferase 1)
- IFIT3 (interferon induced protein with tetratricopeptide repeats 3)
- HIF1A (hypoxia inducible factor 1 subunit alpha)
- PHLDB2 (pleckstrin homology like domain family B member 2)
- TFPI (tissue factor pathway inhibitor)
- GLIS3 (GLIS family zinc finger 3)
- NAV2 (neuron navigator 2)
- ELL2 (elongation factor for RNA polymerase II 2)
- RTN4 (reticulon 4)
- MKI67 (marker of proliferation Ki-67)
- CDCP1 (CUB domain containing protein 1)
- MSN (moesin)
- IGFN1 (immunoglobulin like and fibronectin type III domain containing 1)
- ZBTB38 (zinc finger and BTB domain containing 38)
- DUSP5 (dual specificity phosphatase 5)
- ITGA2 (integrin subunit alpha 2)
- RIGI (RNA sensor RIG-I)
- IFIT2 (interferon induced protein with tetratricopeptide repeats 2)
- CTNNB1 (catenin beta 1)
- PARP14 (poly(ADP-ribose) polymerase family member 14)
- NAV1 (neuron navigator 1)
- OSMR (oncostatin M receptor)
- MX1 (MX dynamin like GTPase 1)
- IMMP2L (inner mitochondrial membrane peptidase subunit 2)
- PITPNC1 (phosphatidylinositol transfer protein cytoplasmic 1)
- ZNFX1 (zinc finger NFX1-type containing 1)
- PPFIBP1 (PPFIB scaffold protein 1)
- DDX60L (DExD/H-box 60 like)
- TENT5A (terminal nucleotidyltransferase 5A)
- BCAR3 (BCAR3 adaptor protein, NSP family member)
- CENPF (centromere protein F)
- PLSCR1 (phospholipid scramblase 1)
- FRMD5 (FERM domain containing 5)
- HDAC9 (histone deacetylase 9)
- SMYD3 (SET and MYND domain containing 3)
- TNS3 (tensin 3)
- RPS2 (ribosomal protein S2)
- KLF7 (KLF transcription factor 7)
- SYAP1 (synapse associated protein 1)
- JMJD1C (jumonji domain containing 1C)
- GBE1 (1,4-alpha-glucan branching enzyme 1)
- EDIL3 (EGF like and discoidin domains 3)
- GFPT2 (glutamine--fructose-6-phosphate transaminase 2)
- GPC6 (glypican 6)
- TRIO (trio Rho guanine nucleotide exchange factor)
- ZBTB20 (zinc finger and BTB domain containing 20)
- CASK (calcium/calmodulin dependent serine protein kinase)
- NABP1 (nucleic acid binding protein 1)
- NT5E (5'-nucleotidase ecto)
- PCLO (piccolo presynaptic cytomatrix protein)
- ETS1 (ETS proto-oncogene 1, transcription factor)
- FER (FER tyrosine kinase)
- ATXN1 (ataxin 1)
- TNIP1 (TNFAIP3 interacting protein 1)
- RAD51B (RAD51 paralog B)
- SBF2 (SET binding factor 2)
- VMP1 (vacuole membrane protein 1)
- NFE2L2 (NFE2 like bZIP transcription factor 2)
- ATP2B1 (ATPase plasma membrane Ca2+ transporting 1)
- ITGA3 (integrin subunit alpha 3)
- HDAC8 (histone deacetylase 8)
- FMN1 (formin 1)
- SVIL (supervillin)
- EIF2AK2 (eukaryotic translation initiation factor 2 alpha kinase 2)
- HNRNPA2B1 (heterogeneous nuclear ribonucleoprotein A2/B1)
- IL1RAPL1 (interleukin 1 receptor accessory protein like 1)
- ASPM (assembly factor for spindle microtubules)
- NRIP1 (nuclear receptor interacting protein 1)
- BIRC2 (baculoviral IAP repeat containing 2)
- AFDN (afadin, adherens junction formation factor)
- ATG10 (autophagy related 10)
- XRN1 (5'-3' exoribonuclease 1)
- STK17A (serine/threonine kinase 17a)
- TGM2 (transglutaminase 2)
- TAF1 (TATA-box binding protein associated factor 1)
- DST (dystonin)
- PLPP3 (phospholipid phosphatase 3)
- B4GALT5 (beta-1,4-galactosyltransferase 5)
- NR3C1 (nuclear receptor subfamily 3 group C member 1)
- PTPN12 (protein tyrosine phosphatase non-receptor type 12)
- METTL15 (methyltransferase 15, mitochondrial 12S rRNA N4-cytidine)
- ATRX (ATRX chromatin remodeler)
- SAMHD1 (SAM and HD domain containing deoxynucleoside triphosphate triphosphohydrolase 1)
- GALNT2 (polypeptide N-acetylgalactosaminyltransferase 2)
- CLIC4 (CLIC family member 4)
- FAM3C (FAM3 metabolism regulating signaling molecule C)
- PTP4A1 (protein tyrosine phosphatase 4A1)
- MYO9A (myosin IXA)
- IGFBP7 (insulin like growth factor binding protein 7)

Gene list: Tirabrutinib (hydrochloride)_SNU-423
Tirabrutinib (hydrochloride) perturbation in SNU-423 cell line (Tahoe Therapeutics)
